BRD-K78431006_crizotinib_A549_24_h_3.33_um
Homo sapiens, Harmonizome dataset LINCS L1000 CMAP Signatures of Differentially Expressed Genes for Small Molecules

Set type: small molecule perturbation
Association: gene-small molecule associations by differential expression of gene following small molecule perturbation
Measurement: gene expression by L1000 assay

Increased expression (43):
GPR137B, FDFT1, RBKS, TFAP2B, TTC39A, VAT1, CCN3, CYP4B1, CRYAB, NRCAM, SLC2A6, HPGD, SELENOP, PHYH, NEBL, ABAT, SAMSN1, RAB11FIP1, REEP1, INSIG1, LSP1, CES1, BTG2, ZNF91, APOD,
AREG, ADIRF, P2RX4, GAA, TP53TG1, PTN, CD24, CADM1, CPA3, TIPARP, DHCR24, DKK3, SCGB2A2, TPSB2, SCD, SPATA20, TPSAB1, ORAI3

Decreased expression (48):
COL6A3 UBE2C ATAD2 C3 PDGFRA DLGAP5 UBR7 ATP2A2 MEIS1 MAPK13 NCAPG CLDN10 MGP DKK1 FBXO21 FGFR3 COL1A2 LDHB KIF20A NR2F1 IGFBP5 1060P11.3 SFRP1 C7 EIF5A
PDZRN3 DNM1L C1R COL3A1 CDH3 CCNF ERGIC2 CSE1L RHOBTB3 NR2F2 ASPM HAT1 RGS4 IDH2 C1S DEPP1 USP1 CDC25A MYBL2 ABCC4 PRKD3 WT1 HSPH1
